MOK knockdown 96h HCC515
Homo sapiens, Enrichr library L1000 Kinase and GPCR Perturbations

Set type: genes differentially expressed after knockdown, knockout, mutation or overexpression of the named gene
Resource: https://clue.io/

Up-regulated or higher (300):
ABCD2, ACOXL, ACSL6, ADAM22, ADAMTSL4, AKAP9, ALPI, AMBP, ANKRD26, ANKRD36BP2, APC, ARL15, ARL4D, ATP1B4, AZGP1P1, B3GALT5, BAIAP2, BICRA, BMPR1A, BPESC1, BRAP, BRD3OS, BTF3, C13ORF41, C6orf47,
CACNA1I, CASP9, CASS4, CBLB, CCR8, CCSER2, CD101, CDC123, CDC14A, CDIPT, CDK13, CDK7, CDKL3, CDKN2A, CEP97, CFAP43, CHEK2, CNBP, COPS7B, COQ8A, CPLX2, CPQ, CRH, CRKL, CROCC,
CRYGB, CSNK1E, CTIF, CUTC, CYP19A1, CYP2C9, DDX27, DGKE, DHX35, DHX58, DLX6, DNAH2, DNAJC15, DNMT3L, DOCK5, DRC3, DUSP6, EGFR, EPB41L4B, EPM2A, ERAP1, ERC2-IT1, F10, F11R, FAHD2A,
FAM174B, FAM186A, FAM8A1, FAT1, FBLN2, FBXO38, FCGR1A, FER, FGF22, FLJ20712, FLT3LG, FOXO4, FRAT1, FRAT2, FXYD7, FZD8, GABRB1, GART, GCGR, GCLC, GCNT4, GK, GK3, GLRX, GNAO1,
GOLIM4, GPR107, GPR157, GRIA3, GRIP2, GRM7, GTF3C2, GUCY1A2, H3C1, H4C2, HABP4, HDHD3, HEMK2, HERC6, HIF1A, HLCS, HMGCR, HOXD12, HOXD13, IFT22, IKZF4, ING2, INPP1, INSIG1, IRGQ,
ISLR, ITGA9, ITGB1, ITPR2, KBTBD2, KCNJ4, KLF3, KRT37, LANCL2, LCT, LFNG, LNPEP, LOC100287590, LPO, LY9, MACF1, MAL, MAMLD1, MAPK14, MAX, MFAP3, MGAT3, MMP1, MPPED1, MS4A2,
MSI1, MTCH1, MTM1, MUC7, NAG18, NCOA3, NDUFB4, NFYA, NMT2, NOL10, NOL7, NR4A1, NR5A2, NUDT13, NUDT7, OCLM, OPRL1, OTUD7B, P2RX2, P4HA1, PAPOLG, PAPPA2, PCSK5, PCYT1A, PDZD7,
PHF1, PLA2R1, PLEKHS1, PNLIPRP2, PNRC1, POU3F3, PPARA, PPP2R5E, PPT2, PRKAG2, PRKCA, PRO2964, PRR4, PRR5, PTGS2, PTPN12, PTPRR, PYGO1, QPCTL, RAB33B, RAB9BP1, RAP1GAP, RASA2, RB1CC1, RBBP9,
RBM48, RDH8, RECQL5, RGS12, RHOV, RMND5A, RNF13, RPGR, RPP38, RRS1, RUNX1, SAA3P, SAGE1, SARDH, SCAMP1, SEL1L, SEMA3D, SENP5, SFSWAP, SIRT4, SLC10A1, SLC18A3, SLC25A14, SLC2A4, SLC67A2,
SLC6A1, SLC7A5, SLIT1, SMIM2, SMIM7, SMIM8, SNRNP35, SOX15, SOX2, SPAG4, SPAG7, SPRYD7, SPTLC2, SRP19, SSB, SSH3, STAM2, STATH, STK3, STK4, STRN, STX2, SYN3, TADA2A, TAF13,
TBC1D22B, TERF2IP, TFAP4, TGFB2, TGFBRAP1, TIAM2, TIGD6, TMED7, TMEM41B, TMLHE, TNXB, TP53BP2, TRAV8-3, TRIM31, TRIT1, TRMO, TRPM6, TSC22D3, TSPAN6, TUBBP5, UBE2B, UNC5B, VPS13B, VSTM4, WRNIP1,
XYLB, YIF1B, YIPF4, ZBED4, ZBTB3, ZBTB7A, ZBTB7C, ZCCHC4, ZFYVE9, ZMYM6, ZNF222, ZNF24, ZNF286A, ZNF287, ZNF3, ZNF337, ZNF391, ZNF460, ZNF471, ZNF484, ZNF549, ZNF586, ZNF696, ZNF814, ZSWIM1

Down-regulated or lower (300):
SOAT2, MYO5A, DRD2, FLJ11710, PREX2, ELP6, PYHIN1, CCND3, TTLL5, RBMXL2, OAZ3, PHLPP2, MYBBP1A, PARP3, TROAP, GEMIN7, FANCA, RPL9, LOC100134713, HCN2, CCDC85B, KRT35, GOLGA6A, CDCA8, HCN4,
ACKR5, RNH1, HR, VPS53, TPT1, LRRC37BP1, LOC157562, OR7A17, GPD1, ADCY10, GNAT1, E2F1, KIF25, RBM5, HARS1, TIMELESS, RXFP3, DUX4L8, DKFZP434A062, KIR3DX1, CCDC70, RFPL2, ELK4, HTT, FSTL4,
BARX2, DCHS2, ZNF335, FKBP6, CIITA, USP14, IL17A, ATP5F1D, PRPS1L1, HTR5A, LIMK1, FRMD8, CACNA1B, SLC12A3, MED16, LOC647070, ULBP1, TIMM10, HTR1D, ADRB1, GTSE1, SH2D3C, NFKB2, JPH2, DIAPH3,
TMEM151B, COLQ, FOXM1, RAD54B, VAC14, SCN2B, ARR3, GSTT4, SEC14L4, GJC2, CHRNA2, KIF1C, ROBO4, RPS24, DAB1, MS4A5, BRF1, WSCD2, HCG26, B3GNT4, ATG10, PISD, GRM1, MYH15, CYP2U1,
DNAAF8, PKP3, KRT33B, RGSL1, TP53AIP1, SIRPB1, RPS10, ZNF839, TRIM46, KRT85, SAFB, RFPL3, CNGB3, FCER2, FAM182A, RAB40C, RPS4X, CATSPERZ, VIPR2, ADTRP, ADAM20, POM121L9P, GGTLC2, AKAP11, MBD3,
FAM224A, MVP, SETD2, KIAA1654, PCDHGA8, MTRF1L, SLC66A1, PES1, SMARCA4, MLL4, AMELY, TTC21B, AP4S1, CBX8, CCDC106, ARPP19, PKMYT1, GRIN2C, MAP3K13, NOS1, KLHL25, DMRT1, GLP1R, PKD2L1, CYLC1,
CEP164, DPYSL4, ZC3H7B, OR10C1, RSPH6A, TNKS, UBAP2L, ADAMTS7, MKI67, ABCG4, FNDC8, COX10, RAX, PSORS1C1, IL22, KNL1, VPS45, MKRN3, RPL21, RHO, KIF15, MAGOH2P, RPL7A, BFSP1, PHLDB1,
SLC19A1, LOC400084, TNNI3K, KSR1, OR2B6, POLRMT, MOGAT2, C1orf159, PIWIL2, INE1, FOXE3, POM121L2, CLN6, ABCF2, ATP2B3, ADAM30, OR3A2, KRT32, HS3ST3B1, SYCP1, MUC8, NKX2-5, ASPHD1, MVK, HYDIN,
LRCH1, KCNH1, ASMTL-AS1, SOX14, PVT1, CHAF1A, DDR1-DT, INPP5B, CHRNA10, CEP152, SLC24A1, KCNQ4, CACTIN, MIER2, GGA2, KLHL1, TNP1, DNAJC11, FGF6, KIF2C, CCT8L2, CRYBB2, SGK2, LZTS1, CRYGA,
TSKS, TUBA8, GPR32, ZZEF1, UCP3, RPS3A, NOX3, NTN3, SIGLEC7, LOC100130741, PCDHB1, RIF1, OR7E24, R3HDM1, MTHFR, ZP2, C22orf31, FGF23, SYNGR4, SQSTM1, LIM2, ADPRH, BTN2A3P, NLGN3, MDC1,
ASIC2, OR52A1, CLCN1, NEURL1, CNTLN, VWA7, PRKCD, NUP155, CFAP70, NKX6-1, LINC01565, CNTN6, CHRNB3, ATF7IP, TCL6, PRKCG, FRAS1, DNM1, NADK, MYL7, SYNGR3, HLA-DOA, RPL30, CACNA1G, CCDC57,
ANKS1B, IFNA6, CNNM1, CYB561, NEUROD4, PHC3, HRH2, SPTLC3, ASF1B, SLC4A5, PRDM16, FAM66D, IRS4, CHRND, TAF7L, TARBP2, DCLRE1B, FAM182B, RPSA, PDE7B, PDX1, CST8, ERAL1, PGP, LRIT1
